ATF7
Homo sapiens, Harmonizome dataset CM4AI KOLF21J CRISPRi Gene Perturbation Atlas

activating transcription factor 7.  (NCBI Entrez Gene Database, 11016)

Set type: gene perturbation
Association: gene-gene perturbation associations by differential expression of gene A following perturbation of gene B
Measurement: gene expression by RNA-seq

Increased expression (278):
SCGN, PMP22, CRHR1, SLC22A8, HELQ, IMPG2, COL11A2, SIAH3, PABPC1L2B, NPIPA7, CLIC5, CABIN1, RSPH6A, IYD, OXGR1, SLC14A2, IRF5, TMPRSS4, NOD2, RHAG, MYH13, ITGB7, ACADL, KCNA7, STRIT1,
OVCH1, FAM240C, ZC2HC1B, TEKTIP1, KASH5, TMEM31, CFP, ART4, HORMAD1, NCF1, PCDHGB3, CELA3A, SLC26A1, GDNF, CAPNS2, KLLN, CELF6, NMUR2, CD1C, SLC22A9, GPAT2, CRB1, SOX14, MGAM2, SH2D6,
IL5RA, LRRC14B, LYZL6, TNS4, TSSK2, PLK5, SOWAHB, PTGS2, RASSF9, GNRHR, ATOH7, IL2RA, MT1HL1, SLC25A45, CYP27B1, VSTM2A, GMNC, GJB5, HLA-DPA1, CEP295NL, LGALS4, XCL2, SLC37A2, PDE6C, LRTM3,
ERVW-1, GBP4, RHCG, SPRR2E, PKD2L1, SLC2A7, TEX101, WDR64, SPATA22, GCSAM, EPOP, MINAR2, RTL9, CATSPERH, SPATA31G1, OR5BS1, CIMIP2A, CIMIP7, CIMAP1B, LOC122526780, OR52P1, TENT5D, PLPP4, KHDC1L, GATA4,
TMEM179, TUBA3D, PCDHB10, RHOXF2, EFHB, KLF17, MS4A6E, SRPX2, RNF17, CD6, TRIM63, FAM43B, PTP4A1, RNF183, DLK2, COX8C, STARD6, RASAL3, PRR18, OR2L2, SH3TC1, GZMM, NPNT, LILRA4, ITGB2,
PSORS1C2, FITM1, POTEF, WBP2NL, GOLGA6A, RNF224, LCP2, ACKR2, ADAM7, C11orf16, CD80, ZBED6, FOXP3, APBB1IP, C10orf90, TIGD3, SP100, CARD9, GP5, HIGD2B, POF1B, PPP1R14D, EFCAB9, EMP1, VAX2,
OCM, CYTH4, BTNL2, CTAGE9, ANKRD33, ACKR1, SAMD7, SLC25A34, IFNL4, CYP3A43, HCLS1, MMP13, TTC24, MAGEC3, SPDEF, ICAM5, NRGN, MS4A12, GOLGA8M, SIGLEC15, CLEC2B, ISLR2, CHTF8, LRRC26, CHI3L2,
MMP12, FAM135B, NR2F2, SERPINB3, SLX1B, CASQ1, SHISA9, PTPN7, LAMB4, ZPLD1, ETV3L, SGCA, BTBD16, VPS37D, C10orf105, EBI3, PADI2, ZNF519, NOP56, TAF7, TMEM135, SYCE3, ATP8B4, CYP19A1, ADGRL4,
BAG2, GLS2, MRPL53, KLK14, INIP, LIN37, ZNF770, RCOR3, PLAUR, AKAP6, PBX3, DAP, IARS1, HSH2D, TRIM17, HPSE, GPR37L1, CNNM2, GEMIN4, NFKBIB, SLC2A9, NELL1, ZNF581, SNX29, PITHD1,
PUS3, CDCA8, FHL2, NOSIP, CEP170, COL24A1, GRM2, LCP1, PFN4, SULT1C4, ZNF256, CYP46A1, RFC4, EXOC1, WDFY3, SLC37A3, KNTC1, MRPL14, VCL, GPALPP1, PLK2, KLHL8, LLGL2, SENP3, TPD52L1,
ZNF592, RAP1GAP2, DSN1, NARF, BCL11A, NOMO1, SH3BP2, GLIS3, ZNF785, ZBTB9, RPL11, PCTP, SBF2, FABP3, ZFP36, TMEM115, NDUFAF8, CYP27A1, LSM14A, POFUT3, FOS, PRRX2, URM1, CALCOCO1, PAM16,
GAS7, HS3ST5, LRFN3

Decreased expression (147):
- FNDC5 (fibronectin type III domain containing 5)
- MPZ (myelin protein zero)
- SPDYE16 (speedy/RINGO cell cycle regulator family member E16)
- HSD17B1 (hydroxysteroid 17-beta dehydrogenase 1)
- CD200R1L (CD200 receptor 1 like)
- CCDC178 (coiled-coil domain containing 178)
- EFEMP2 (EGF-like fibulin extracellular matrix protein 2)
- ZNF319 (zinc finger protein 319)
- MUC4 (mucin 4, cell surface associated)
- C1orf35 (chromosome 1 open reading frame 35)
- GLIPR1L2 (GLIPR1 like 2)
- SLC14A1 (solute carrier family 14 member 1 (Kidd blood group))
- GHRHR (growth hormone releasing hormone receptor)
- WNT9B (Wnt family member 9B)
- DLK1 (delta like non-canonical Notch ligand 1)
- PDCL2 (phosducin like 2)
- CKM (creatine kinase, M-type)
- NEU4 (neuraminidase 4)
- CRLF2 (cytokine receptor like factor 2)
- PDCD1 (programmed cell death 1)
- RASSF10 (Ras association domain family member 10)
- TMEM151A (transmembrane protein 151A)
- PRR22 (proline rich 22)
- EVPL (envoplakin)
- WNK4 (WNK lysine deficient protein kinase 4)
- SCG2 (secretogranin II)
- KCNK10 (potassium two pore domain channel subfamily K member 10)
- POU5F2 (POU domain class 5, transcription factor 2)
- IFI16 (interferon gamma inducible protein 16)
- INHA (inhibin subunit alpha)
- IGSF23 (immunoglobulin superfamily member 23)
- RBM20 (RNA binding motif protein 20)
- OR52N2 (olfactory receptor family 52 subfamily N member 2)
- RSPH4A (radial spoke head component 4A)
- PCDH20 (protocadherin 20)
- HLA-DMB (major histocompatibility complex, class II, DM beta)
- TOGARAM2 (TOG array regulator of axonemal microtubules 2)
- SMIM41 (small integral membrane protein 41)
- TNR (tenascin R)
- CD53 (CD53 molecule)
- STYXL2 (serine/threonine/tyrosine interacting like 2)
- MYH7B (myosin heavy chain 7B)
- GRIN3A (glutamate ionotropic receptor NMDA type subunit 3A)
- DDX47 (DEAD-box helicase 47)
- OSCAR (osteoclast associated Ig-like receptor)
- CHRM2 (cholinergic receptor muscarinic 2)
- ENO3 (enolase 3)
- TFE3 (transcription factor binding to IGHM enhancer 3)
- AP1G2 (adaptor related protein complex 1 subunit gamma 2)
- MEF2C (myocyte enhancer factor 2C)
- TRIM54 (tripartite motif containing 54)
- TLE2 (TLE family member 2, transcriptional corepressor)
- CCNG2 (cyclin G2)
- PKDCC (protein kinase domain containing, cytoplasmic)
- HEBP1 (heme binding protein 1)
- SYCP2L (synaptonemal complex protein 2 like)
- DUSP1 (dual specificity phosphatase 1)
- CRIPTO3 (cripto, EGF-CFC family member 3)
- TMEM50A (transmembrane protein 50A)
- COPS9 (COP9 signalosome subunit 9)
- SLC45A4 (solute carrier family 45 member 4)
- RP9 (RP9 pre-mRNA splicing factor)
- ARHGAP11B (Rho GTPase activating protein 11B)
- PIGM (phosphatidylinositol glycan anchor biosynthesis class M)
- BAZ2B (bromodomain adjacent to zinc finger domain 2B)
- LSMEM1 (leucine rich single-pass membrane protein 1)
- EPSTI1 (epithelial stromal interaction 1)
- NUP37 (nucleoporin 37)
- LHFPL6 (LHFPL tetraspan subfamily member 6)
- P2RX5 (purinergic receptor P2X 5)
- RUBCN (rubicon autophagy regulator)
- F10 (coagulation factor X)
- NAA80 (N-alpha-acetyltransferase 80, NatH catalytic subunit)
- TRAPPC2L (trafficking protein particle complex subunit 2L)
- DBF4 (DBF4-CDC7 kinase regulatory subunit)
- PHOSPHO2-KLHL23 (PHOSPHO2-KLHL23 readthrough)
- MIER3 (MIER family member 3)
- NUTM1 (NUT midline carcinoma family member 1)
- KCNJ2 (potassium inwardly rectifying channel subfamily J member 2)
- ITGA6 (integrin subunit alpha 6)
- SYN1 (synapsin I)
- DHX34 (DExH-box helicase 34)
- PNKD (PNKD metallo-beta-lactamase domain containing)
- NUDT16 (nudix hydrolase 16)
- HTR1D (5-hydroxytryptamine receptor 1D)
- PGAP1 (post-GPI attachment to proteins inositol deacylase 1)
- C21orf58 (chromosome 21 open reading frame 58)
- SIL1 (SIL1 nucleotide exchange factor)
- ZNF221 (zinc finger protein 221)
- COL8A2 (collagen type VIII alpha 2 chain)
- WDR4 (WDR4 tRNA N7-guanosine methyltransferase non-catalytic subunit)
- PLPP3 (phospholipid phosphatase 3)
- MPDZ (multiple PDZ domain crumbs cell polarity complex component)
- CASKIN1 (CASK interacting protein 1)
- SCAF11 (SR-related CTD associated factor 11)
- DPH5 (diphthamide biosynthesis 5)
- DPH3 (diphthamide biosynthesis 3)
- ATF7 (activating transcription factor 7)
- TAF3 (TATA-box binding protein associated factor 3)
- ZBTB49 (zinc finger and BTB domain containing 49)
- ITPRIP (inositol 1,4,5-trisphosphate receptor interacting protein)
- CIART (circadian associated repressor of transcription)
- PCDHB14 (protocadherin beta 14)
- ADGRD2 (adhesion G protein-coupled receptor D2)
- CACNB3 (calcium voltage-gated channel auxiliary subunit beta 3)
- EIF4G2 (eukaryotic translation initiation factor 4 gamma 2)
- CLC (Charcot-Leyden crystal galectin)
- GPSM1 (G protein signaling modulator 1)
- SMIM29 (small integral membrane protein 29)
- ADIPOR2 (adiponectin receptor 2)
- SHISA2 (shisa family member 2)
- FOXP1 (forkhead box P1)
- NSD1 (nuclear receptor binding SET domain protein 1)
- ZNF48 (zinc finger protein 48)
- CTU2 (cytosolic thiouridylase subunit 2)
- ZMAT2 (zinc finger matrin-type 2)
- DAB2IP (DAB2 interacting protein)
- NMD3 (NMD3 ribosome export adaptor)
- SFSWAP (splicing factor SWAP)
- SRA1 (steroid receptor RNA activator 1)
- WRAP53 (WD repeat containing antisense to TP53)
- CNKSR2 (connector enhancer of kinase suppressor of Ras 2)
- RGS7BP (regulator of G protein signaling 7 binding protein)
- PAPOLG (poly(A) polymerase gamma)
- ZMAT5 (zinc finger matrin-type 5)
- ZSCAN2 (zinc finger and SCAN domain containing 2)
- BCL11B (BCL11 transcription factor B)
- PCOLCE2 (procollagen C-endopeptidase enhancer 2)
- GNG2 (G protein subunit gamma 2)
- MRPS18C (mitochondrial ribosomal protein S18C)
- UBA2 (ubiquitin like modifier activating enzyme 2)
- DLGAP1 (DLG associated protein 1)
- LPAR1 (lysophosphatidic acid receptor 1)
- MZT2A (mitotic spindle organizing protein 2A)
- MGMT (O-6-methylguanine-DNA methyltransferase)
- IQSEC1 (IQ motif and Sec7 domain ArfGEF 1)
- PDGFRA (platelet derived growth factor receptor alpha)
- GTF3C5 (general transcription factor IIIC subunit 5)
- RNF185 (ring finger protein 185)
- FAM229A (family with sequence similarity 229 member A)
- C11orf52 (chromosome 11 open reading frame 52)
- NIPSNAP1 (nipsnap homolog 1)
- UROD (uroporphyrinogen decarboxylase)
- RNH1 (ribonuclease/angiogenin inhibitor 1)
- POLA2 (DNA polymerase alpha 2, accessory subunit)
- AKT3 (AKT serine/threonine kinase 3)
- SLC29A4 (solute carrier family 29 member 4)
